Set: Efficient Precise Snap-Tagged Adars GSE112787 3
Species: Homo sapiens
Database: Enrichr library RNAseq Automatic GEO Signatures Human
Study: GSE112787
Set type: genes differentially expressed between conditions of a GEO RNA-seq study

Up-regulated or higher (250):
AC005943.2, AC018638.1, AGK, AGPAT5, AKR1D1, AL021546.6, AL031664.1, ANXA1, APMAP, ARHGEF35, ASAH2B, ATP5PF, ATP6V1B2, AVEN, AXIN1, BAG4, BEND6, BMERB1, BOD1, BOLA1, BOLA2, BOLA2B, BRPF3, BTG3, C7orf25,
C8orf48, C9orf50, CACNA1H, CALU, CCBE1, CCDC63, CCT5, CD2BP2, CD99, CDC5L, CDV3, CENPW, CEP15, CFAP107, CH17-431G21.1, CHGB, CHPT1, CLPTM1L, COQ7, COX17, COX6C, CRB1, CTC-428G20.1, CTC-432M15.3, CTD-2510F5.6,
CTD-3074O7.11, CUX2, DEMA1, DNAJA1, DNAJA3, DNAJB11, DUSP16, DUSP4, DYNLT2B, EBNA1BP2, EEF2KMT, EID1, ELP3, ERC1, ERLIN2, ETV5, EXT1, FAM131B, FAM20C, FRG1, FRG2, FSTL1, GABRD, GDE1, GIPC3,
GLYR1, GOLGA7, GPAT4, GPM6B, GRIK3, GTF2E2, H1-0, H2BC12, H2BC21, H4C15, HAGH, HAPSTR1, HAX1, HINT1, HIRIP3, HMGB1P5, HMGB2, HNF4G, HNRNPA2B1, HNRNPH3, HRH1, HRH3, ICAM2, IFRD1, IFT38,
IFT57, IGSF21, IL12RB2, INA, INTS10, ISY1-RAB43, KCNK3, KDR, KLHL42, KRCC1, LBX1, LRRC23, LRRC24, LRRC4, LSM1, LSM3, LTV1, LUC7L, LYAR, LYRM1, MAGOH, MAGOHB, MAK16, MEA1, METTL9,
MFAP2, MFHAS1, MMP25, MORN2, MOXD1, MRPL24, MRPL58, MYO3A, NABP2, NDUFA1, NDUFB4, NGFR, NGRN, NME1-NME2, NOMO1, NOMO2, NOMO3, NOS2, NSMCE1, NUBP1, ODC1, OR2W3, PCDH1, PCDH19, PCDHB2,
PDZD9, PEX39, PGBD5, PHF21B, PHYHIPL, PINX1, PLG, PLIN2, POLB, POMK, PPEF2, PPIH, PPP2R2A, PPP3CC, PSG2, PTPRZ1, PTX3, RAD51C, RBM17, RBM8A, RBP7, RNASE10, RNF40, RP11-178C3.1, RP11-196G11.1,
RP11-212D19.4, RP11-231C18.3, RP11-281O15.7, RP11-293I14.2, RP11-296E7.1, RP11-305M3.2, RP11-313J2.1, RP11-345J4.5, RP11-554D14.2, RP11-673C5.1, RP11-697N18.3, RP11-84C10.1, RP3-403A15.5, RPL12P16, RPL26P19, RPS11P6, RPS2P5, RRP36, RYR2, SARAF, SBDSP1, SCG3, SEC11C, SEM1, SFMBT1,
SHISA7, SLC16A9, SLC43A2, SMIM19, SMIM7, SNRPF, SOX7, SPA17, SPOCK1, SPON1, ST20-MTHFS, STAB1, SYNJ2BP-COX16, TAFA5, TCTN1, THUMPD1, TLR4, TMC7, TNFRSF10C, TNFRSF10D, TNFRSF6B, TNNC2, TOB2P1, TPM1, TPSG1,
TRIM10, TSHZ2, TTC17, TUSC3, TXNDC5, TYRO3P, UBE2FP1, UBE2V2, UBXN8, UQCRC2, USP7, VPS37A, WBP1LP2, WSCD1, ZNF257, ZNF26, ZNF263, ZNF354C, ZNF738, ZNF747, ZNF75A, ZNF768, ZNF8-ERVK3-1, ZNF826P, ZNF90

Down-regulated or lower (250):
CORO6 SFXN3 ASB13 PAK6 SPEG COX11P1 NREP JADE2 PPM1N TUB CCDC110 SNAI3 ABHD4 FADS2 LETMD1 CSRNP3 MAP1A CTNNA3 CLVS2 SEPTIN6 ISL1 RP11-466H18.1 ACAP3 NOS3 CH17-260O16.1
RAB33A C2 KCNIP2 CLMB RAB25 SPATA20 MYRIP DEPTOR ZNF335 RPL13A S100A4 GAS2L1 LRP1 SREBF1 TP53INP2 TRMT2A PPFIA2 ASIC1 RHPN1 GALK1 PDK1 RAB43 GATD1 MAN2C1 CHRDL1
AL589743.1 RTL10 LSAMP HHIP NSUN5P1 PARP10 OXA1L WNT10A HOXA10-HOXA9 RTKN DMRTA1 RPL32P29 PIEZO1 UCP2 RP11-298I3.5 FBXL2 LOXL1 NFATC4 STC1 NKX2-1 MYO1C NAALAD2 CHRM3 TACC2 TIPE1
EDNRB BTBD9 TNC MRI1 CHAC1 TGM2 ZDHHC8 GLA GALT GLYATL1P2 BAHCC1 KCNAB2 KCTD12 TAS1R1 WNT8A ITGB4 SLC25A6 STAG3L2 RP11-512M8.5 MINDY1 NAV1 ST6GALNAC4 MYC RP6-24A23.6 C10orf95
GPR173 IL15 DNM1 RP11-603J24.9 SLC7A11 EIF3L MRPL30 APOBEC3F EFNA3 NYNRIN DDIT4 SIPA1 TMT1B ZNF76 HAPLN3 CTC-429P9.4 ALG1L1P LAMC3 STX16-NPEPL1 PADI2 WNT8B KLHL41 SLITRK5 KRT19 SLC25A1
MMP15 EIF3F PDZD7 SCAND2P PFKL NOL3 CEBPE NICN1 LRRC75A AMN PILRB LGALS3BP CRABP1 LPIN3 ALOXE3 PCYT2 VWDE TCP11L2 NFKBID IFI16 RAB26 ANG EML3 VEGFC PGPEP1
TMEM63A PCSK4 FREM1 TONSL ACE MLKL MYO18A STC2 AJUBA RTEL1-TNFRSF6B BLK ACADS UAP1L1 ARC STEAP3 RP11-108K14.8 RENBP EPHA5 CH17-258A22.4 LEAP2 CTD-2514C3.1 MAP4K2 CDK18 SRCIN1 NDRG1
RP13-582O9.6 RPRM MSH5 ELL3 ESPN LRSAM1 IGFBP5 RFXAP CAMKK1 ZNF142 ARHGAP40 PIK3R2 FCHO1 LTC4S GLYATL2 MBD6 GSTT2B CROCCP2 GBGT1 ESRP2 ALG1L2 CTD-3138B18.4 OR1F1 NAGLU SLC46A3
ITGA10 KCND1 SCRN2 GAMT SNPH SOX5 LMTK1 TMT1A HPGD RBBP9 PTPN18 IRS4 RARG PTCHD1 SEMA5B NOP53 FAM27E3 NOCT HS3ST5 TBX15 SLCO2A1 SLC6A9 CX3CL1 PCNPP1 ALOX15B
BEST1 NACC2 DEPP1 RP11-432B6.3 PAK5 MNMIP1 EIF4B TSPAN7 STIMATE-MUSTN1 PCDH20 SPINK2 RNF208 SLC38A3 SLC25A29 ADAMTS13 ISYNA1 ABCC6 ESRP1 C1QL4 ABCA7 SLC7A5 PIDD1 MT1F ACTG1P10 APBB3
